Gene list: CPC006 HCC515 6H-BRD-K17140735-11.1
Species: Homo sapiens
Database: Enrichr library LINCS L1000 Chem Pert
Set type: genes differentially expressed after treatment with a drug or compound
Resource: https://clue.io/

Up-regulated or higher (98):
GTF2H2B HIGD2A CBX3 HNF4G COPS7A AQP1 APOE C5 FZD3 KLHL21 H4C4 TKFC ITGA7 HCG4 ATP1A1 UBQLN2 CERS4 AKR1B1 ARID5B PHKB GPR22 CPD LSM14A CCL25 NOTCH1
RAB3GAP1 CARMIL1 REEP5 EIF4EBP2 HEMK1 ACO2 COL1A1 AK2 CACNG5 CBFA2T2 DSG2 ALDH18A1 CD244 HSP90B1 APOOL CIB2 HSD17B11 ABCB6 CBLL1 CLDN7 MNAT1 JPT2 COPZ2 DUSP5 UTP14A
GYPA ART1 AGO2 CACNG4 IGHM ASPA FOXM1 DHRS7 AP2S1 NABP1 ZNF10 GAPDH ATP11A HMX1 EDA2R NAXD GNS FBXL12 CAPN10 CDC40 FBXO24 EIF4E CLPX ALG8 HOXA1
BATF CDH3 ZNF586 CCR9 SYK PPIL2 GLO1 MVB12B NPHP4 RAD51C LAP3 ADIPOR1 ATXN10 CEP76 ARRB2 METTL16 ARSD COQ8A IRS4 UBE2C P4HTM DICER1 C6orf47

Down-regulated or lower (61):
- EIF2B3 (eukaryotic translation initiation factor 2B subunit gamma)
- ZNHIT2 (zinc finger HIT-type containing 2)
- DTX2 (deltex E3 ubiquitin ligase 2)
- API5 (apoptosis inhibitor 5)
- HTR3A (5-hydroxytryptamine receptor 3A)
- LINC01565 (long independently transcribed non-coding RNA 1565)
- NTRK2 (neurotrophic receptor tyrosine kinase 2)
- ZPBP (zona pellucida binding protein)
- ASGR1 (asialoglycoprotein receptor 1)
- ZSCAN16 (zinc finger and SCAN domain containing 16)
- ZNF821 (zinc finger protein 821)
- PPP2R5D (protein phosphatase 2 regulatory subunit B'delta)
- TUBB6 (tubulin beta 6 class V)
- FOLH1 (folate hydrolase 1)
- CDC27 (cell division cycle 27)
- PPP1R17 (protein phosphatase 1 regulatory subunit 17)
- HCN2 (hyperpolarization activated cyclic nucleotide gated potassium and sodium channel 2)
- APC2 (APC regulator of Wnt signaling pathway 2)
- CD53 (CD53 molecule)
- CALY (calcyon neuron specific vesicular protein)
- ZNF83 (zinc finger protein 83)
- CACNA1I (calcium voltage-gated channel subunit alpha1 I)
- DDX27 (DEAD-box helicase 27)
- ZNF783 (zinc finger protein 783)
- CYP2A7P1 (cytochrome P450 family 2 subfamily A member 7 pseudogene 1)
- ZRSR2 (zinc finger CCCH-type, RNA binding motif and serine/arginine rich 2)
- ATXN7L1 (ataxin 7 like 1)
- TRIB1 (tribbles pseudokinase 1)
- ZNHIT6 (zinc finger HIT-type containing 6)
- CREBL2 (cAMP responsive element binding protein like 2)
- CEP135 (centrosomal protein 135)
- ASF1A (anti-silencing function 1A histone chaperone)
- AMDHD2 (amidohydrolase domain containing 2)
- CTTN (cortactin)
- JMJD7 (jumonji domain containing 7)
- KDR (kinase insert domain receptor)
- ZNHIT3 (zinc finger HIT-type containing 3)
- HDAC6 (histone deacetylase 6)
- ZSCAN12 (zinc finger and SCAN domain containing 12)
- ZNF79 (zinc finger protein 79)
- CD27 (CD27 molecule)
- RFC5 (replication factor C subunit 5)
- ACAA1 (acetyl-CoA acyltransferase 1)
- GFPT1 (glutamine--fructose-6-phosphate transaminase 1)
- PRKCI (protein kinase C iota)
- CD55 (CD55 molecule (Cromer blood group))
- CA4 (carbonic anhydrase 4)
- ZNF862 (zinc finger protein 862)
- CHN2 (chimerin 2)
- HLA-DMA (major histocompatibility complex, class II, DM alpha)
- ZZEF1 (zinc finger ZZ-type and EF-hand domain containing 1)
- IGFBP1 (insulin like growth factor binding protein 1)
- KCNK5 (potassium two pore domain channel subfamily K member 5)
- ADAMTS7 (ADAM metallopeptidase with thrombospondin type 1 motif 7)
- ZYX (zyxin)
- CALU (calumenin)
- ADSS2 (adenylosuccinate synthase 2)
- TOR1A (torsin family 1 member A)
- EED (embryonic ectoderm development)
- BEND5 (BEN domain containing 5)
- PIK3CA (phosphatidylinositol-4,5-bisphosphate 3-kinase catalytic subunit alpha)
